LJP006 BT20 3H-JW-7-24-1-3.33
Homo sapiens, Enrichr library LINCS L1000 Chem Pert

Set type: genes differentially expressed after treatment with a drug or compound
Resource: https://clue.io/

Up-regulated or higher (22):
MGLL, DHRS3, VAV3, SFRP4, IER3, AKR1C1, COL5A2, SFRP1, LBH, MAN1A1, EFEMP1, IGFBP2, CCL5, PRAME, GDF15, IGF1, CDC42EP3, EGR1, ALDH1A3, GLUL, EML3, COL4A2

Down-regulated or lower (17):
SLC26A3, SDC1, NGRN, THBD, LTF, KRT20, IGKV1-5, CCND1, CD74, PIK3C2B, SRSF6, KAZN, IGHM, S100P, ANXA3, BASP1, DDX10
